CPC006 MCF7 24H-importazole-60.0
Homo sapiens, Enrichr library LINCS L1000 Chem Pert

Set type: genes differentially expressed after treatment with a drug or compound
Resource: https://clue.io/

Up-regulated or higher (189):
CCND2 NPBWR2 CLIP1 CHD8 ATP2B1 ABCA5 ITCH CEP76 NFKBIA ADAM8 HERC6 AQP4 AP2S1 HAB1 IBTK TCP10L3 LOX PNP APOE BTN2A2 CTBP2 PRKAG2 CYP51A1 SH3BP5 FGF8
ENPP1 ARIH1 RARB ITGA4 EDEM3 PDE4DIP ZNF516 IMPG1 ZNRF4 ZNF93 CFH CASC3 LOXL1 PLCE1 AOC2 ST3GAL6 KCNJ1 FAIM APMAP DDX31 TMEM106C CHGA CDK10 ZNF430 BAIAP2
HSPA13 IFT122 ASMTL DPM2 AOX1 CARD8 PNLIPRP2 CAST PKP3 CDC14B TACC2 ZP2 EN1 GPATCH1 COMMD8 FN1 NPAT ITGB3 PTGDR HNF4G HUS1 LILRB3 ESR1 TBC1D1 AKR1B1
ARHGAP33 NR2F6 HLF COPS3 HEBP1 ATXN2L CAV2 DDX28 ATP6V0A1 CACNA1I CAPG DKFZP434A062 HLTF ZNF83 CCL17 NOX4 PTPRC MBD3 CCR9 SNHG32 NSUN5 ZNF84 AMHR2 PPAN CD52
KRT5 BBIP1 PRDM5 ZNF839 PAX4 TAF4 ADH5 UBE2C DNAJC6 HNRNPAB ARSD NOS2 RAB3GAP2 NOP14-AS1 LAP3 DNAJC22 CPD KCNJ12 AQP1 CNPPD1 C2CD2L WFDC8 HYMAI BHLHE40 ARHGAP35
HUNK ARID5B CD44 EPHX2 ART3 ATP11B PLPBP HEMK1 UBQLN2 JPT2 HCG26 GTF2E2 ADCYAP1 OGFRL1 KCNMA1 FOXC2 ADAP2 PRPF18 AIMP2 FXYD7 MAB21L1 IDUA UTP14A SYK ATP5F1D
ZRSR2 PLEKHH3 PMP22 ATP5MJ KCNK7 DICER1 CAPN10 NRXN2 ENDOU CHPF2 FAM149B1 ATP2B3 ATP2C1 KAZALD1 HOMER3 ARPC2 IGHM F3 CLN8 ZNF148 ZNHIT1 AP1M2 COLGALT2 ALG12 ATP11A
CDC14A ENPEP CARMIL1 NABP1 KNL1 NPR1 REEP5 ZNF821 HTR5A ATP2B2 JAG1 PYY CDC40 ABCA6

Down-regulated or lower (205):
AASDHPPT, ABCB8, ABCD1, ABCG1, ACTR5, ACVRL1, ADAMTS2, ADCK2, ADGRB3, ADK, ADM, ADO, ADORA1, AGK, AGPAT1, AGRP, AHSP, AKAP13, AKTIP, ALAD, ALDH3B1, ALDH4A1, ALDH7A1, ALMS1, ALOX15B,
ALOX5, ANKRD10, ANKRD12, AOAH, AP3S2, ARHGAP1, ARL6IP4, ARMC8, ARSB, ASB1, ASB8, ATF7IP, ATP2A3, ATP2C1, ATP4A, ATP5MG, ATP5MJ, ATP5PB, ATP6V0A1, ATP9A, ATXN7L1, AURKB, B4GALT7, B9D1, BACH1,
BMAL1, BNC2, BRD4, CACNA1I, CACNA2D1, CACNB3, CADM4, CALB2, CALML4, CALML5, CALR, CALU, CAMK2B, CAPNS1, CAPRIN1, CASKIN2, CCDC28A, CCNK, CD3G, CD47, CD81, CD86, CDC123, CDC14A, CDH8,
CDKN2AIP, CELA2B, CENPC, CENPE, CHD9, CKLF, CLINT1, CLN3, CLTCL1, CMKLR1, CNIH1, CNOT3, CNTNAP2, COG7, COL1A1, COL4A6, COMP, COMT, COPB2, COQ8A, CREBBP, CSGALNACT2, CSH1, CSNK1A1, CTTN,
CXCL3, CYB5B, CYB5R4, CYP1A1, CYP3A43, DACH1, DCAKD, DCLK1, DDX19A, DDX41, DEFB1, DEGS1, DENR, DHX29, DIAPH1, DKK3, DLGAP5, DNAH17, DNAJB5, DSP, DTX3, DUSP1, EDN1, EDNRB, EED,
EFCAB14, EGR1, ELAVL1, ELK4, EML3, EML4, EP300, EPX, ERAP1, ERGIC3, ETFB, FAM107A, FAM186A, FBRS, FCER2, FFAR3, FGF18, FGFR2, FXR1, FXYD3, GABBR1, GAL, GAR1, GARRE1, GATA2,
GATA3, GFI1B, GFPT1, GK, GNPAT, GPATCH3, GPER1, GPR161, GPX7, GRM4, H2BC5, HARS2, HES1, HIF1AN, HK2, HROB, IARS2, IGF2R, IKBKE, IL1B, LAGE3, LINC01558, LSR, LYRM9, MINDY1,
MNAT1, MSH6, NISCH, NPC1, NRAS, PIN1, PLK1, POP4, PRR7, PYCR1, RAI14, RPN1, S100A13, SKIC2, SLC35A1, SMC4, SPTAN1, STAT5B, TAOK2, TBP, TIAM1, TLN2, TMCO1, TMEM268, TRAPPC6A,
TSPAN3, USP14, WIPF2, XPNPEP3, ZC2HC1C
